# Nornicotine

Organism: Homo sapiens
Source: Enrichr library LINCS L1000 Chem Pert Consensus Sigs
Set type: genes differentially expressed after treatment with a drug or compound
Resource: https://maayanlab.cloud/sigcom-lincs/#/Download

Up-regulated or higher (246):
A2M, ABCC3, ACP6, ACTL6A, ADAM15, ADGRL3, ADORA2B, AKAP12, ALG6, ALOX5AP, ANAPC5, AP1B1, APBA2, APOC2, APOD, AR, ARF3, ARHGAP26, ARHGDIB, ARHGEF6, ASNS, ATG7, ATP1A1, AVIL, B4GALT1,
BACE2, BPHL, C1QTNF3, C1S, C3, CA2, CAPN3, CAPNS1, CCN3, CCNB1IP1, CD14, CD163, CD34, CD74, CDK12, CDK4, CDKN2A, CH25H, CHMP4A, CHP1, CHPT1, CLDN7, CLEC5A, CNN3, CNPY3,
COL15A1, COL4A5, COLGALT2, COMT, COPS7A, COPZ1, CP, CPM, CS, CSF1R, CST3, CTDSP2, CTH, CTSH, CXCL5, CYB5A, CYFIP1, CYP27A1, DLST, DRC9, E2F2, EEF1AKMT3, EIF2S3, ELOVL5, ENO2,
EPB41L2, EPHA4, F13A1, FABP7, FASN, FCER1G, FCGBP, FNTB, FOXO1, FUCA1, GALNT7, GANAB, GAS7, GATC, GFAP, GFPT2, GGA1, GNA11, GPATCH8, GSR, GYPC, GZMK, HLA-DMA, HLA-DMB, HLA-DPB1,
HLA-DQA1, HNRNPL, HOXB7, HPGD, HPS4, HS3ST1, HSPG2, HUWE1, IKBKE, IL2RB, IL32, IPCEF1, ITGA10, ITGAM, ITGB3, ITM2A, ITPR1, KCNN2, KRT10, KRT2, LAMC1, LAPTM4B, LAPTM5, LCP1, LEF1,
LGR5, LIF, LMO4, LPP, LTF, MACF1, MAGEA6, MAOB, MARCKSL1, MCAM, MCCC2, MCF2L, MDM2, ME3, MEX3D, MIA, MICAL3, MKNK1, MLPH, MLXIP, MMP14, MMP9, MOXD1, MTUS1, MYO5C,
NCKAP1L, NDRG2, NEDD9, NFE2L3, NID2, NKX3-1, NPIPB3, NRIP1, NRN1, NUSAP1, OS9, P2RX4, P4HB, PADI2, PARP2, PCDH9, PDAP1, PDHX, PHLDA2, PLAU, PLP1, PLPP2, PLTP, PLXDC1, PMP22,
POLR2I, PRAME, PRPF19, PSMD3, PTN, PTPRE, PTPRM, PTPRZ1, RAB20, RAB4B, RAB5C, RAD23B, RBBP7, RELB, RETREG1, RFNG, RNASE1, RUBCNL, S100B, SATB2, SCARB1, SDHAF3, SELL, SERPINA3, SERPINB4,
SERPINB9, SETD5, SHC1, SLC11A2, SLC1A3, SLC23A2, SLC26A2, SLC39A9, SLC4A4, SLCO2B1, SNCAIP, SORBS2, SPP1, SPRY2, SPTBN1, SREBF1, SSX1, STAB1, STEAP1, STXBP6, SYBU, SYNGR2, TAGLN2, TBC1D4, TFF3,
TGFB3, TGFBI, TGM2, TLN1, TLR2, TM6SF1, TMEM147, TNC, TNFAIP2, TNFSF4, TNIK, TPSAB1, TPSB2, TSPAN4, TUBB4A, UQCRH, USP18, VLDLR, VSIG4, WFDC2, WSB2

Down-regulated or lower (242):
STUB1 HEBP2 EVI2A CCNG2 GPRC5A GPR137B MYBL1 S100P NUP93 DSP CXCL14 HBB ZFP36L2 CYBRD1 CAMLG BBOX1 MT1E VNN1 ZNF217 G0S2 CRABP2 TIAL1 FABP5 UROS ACAA2
F2RL1 CRYAB FOXF2 TMEM131 GPX3 THBS2 RDH14 TBPL1 ADIRF RPS4Y1 ZSCAN18 PRPF40A COBLL1 TM4SF20 ZNF586 FRZB NSDHL METTL9 NPTX2 AZGP1 MSN PXDC1 SLC6A14 AKR1C3 CREB3L2
CD36 LSM5 SLURP1 ZBED2 TSPAN7 ARMCX2 FBP1 CLEC3B TM4SF1 QPRT IL1R1 DCX CLIC3 PTGIS HSPH1 ZNF165 MANF GNAS HTRA1 DDX21 P2RX5 ZSCAN31 PID1 MDFIC PDGFRA
ANXA1 ID1 TNNT1 CXCL12 CDC25B GALNT3 FABP1 PCYOX1 ENPP1 AKR1C1 ELOB GPNMB SST MAFB AURKB ATP5F1E MFAP5 NFE2 ANPEP CNOT4 DSG3 TNNI1 LYPD1 RSAD2 ZNF329
CLIC4 ALDOB AREG PPP1R3C DACH1 IGF1R FOXD1 NCAPG PSCA SH3YL1 AKR1C2 COMMD8 SLC2A10 GBA3 AOC1 CPT1A PCOLCE2 MCFD2 EPS8L1 ST6GALNAC2 FHL1 YME1L1 CARHSP1 KIF5B IFI16
CXCL11 FABP4 MGAM TBC1D9 CRISP3 SERPINB5 GRAMD1C MAP1LC3B HTATIP2 SGK1 VPS26A SP100 IER5 SOCS2 FANCI RAB11FIP1 GAS1 SLC16A5 RAB29 FGFR4 RTN4 RPL39L CLINT1 AADAC UGDH
IRAK1 CTSZ TAGLN DYNC1I2 WNT5A KLK5 CD40 ARHGEF3 DUSP3 PCK1 SLPI RBM34 LAP3 PELI1 CASP1 MXI1 NSG1 SPARC SCUBE2 GSTA1 MN1 SRGN ELMO3 LMO2 DKK3
SHLD2 ALCAM INHBA TPM2 BLNK GSTM3 DHRS7 IFRD2 ASAP2 FNBP1L JPT1 ARHGEF4 DNAJB4 PDE2A ITPRID2 ADM ACKR3 ZNF91 SPOCK1 HAT1 SH3BGRL3 SMAD6 PCSK1N AP3S1 ALDH7A1
CDV3 SDC1 PLIN2 CDKN1A PPL ARMCX1 CLGN PAK1 SNAI2 ECM1 CLIC5 ST6GALNAC5 ITGB1BP1 FOLR1 CDH1 CYTIP CYP1B1 SSB NT5C2 RGS4 TACSTD2 XPNPEP1 PPP2R3C DPYSL2 AFTPH
TIMP3 MAP7 CUTA SOWAHC IGFBP5 GREM1 GLO1 INAVA ADD3 TXNDC9 LY96 DUSP11 DLX2 RECK SUPV3L1 YPEL5 KLF10
